Organism: Homo sapiens
Source: CM4AI KOLF21J CRISPRi Gene Perturbation Atlas, Harmonizome

Up-regulated genes (239):
ABCA8, ACY3, ADGRG4, AGXT, ANGPTL3, APOC2, ASB4, ATP1B1, ATP6V0A1, B4GALNT1, BEST3, BMP5, BPIFB4, BRIX1, C1orf185, C1orf210, CALCOCO2, CALCR, CASP5, CBARP, CBY2, CCDC110, CCDC89, CCR6, CD27,
CD8A, CDHR5, CES5A, CHRDL1, CLXN, COX7B, CPN2, CTAGE4, CXCL2, CYB5D1, CYP2A6, CYP2J2, CYP3A4, CYP4B1, DAGLA, DCST1, DGAT2L6, DMBX1, DMRT1, DNAH17, DOK7, DPP3, DSC1, EID2, EIF2S3B,
EIF4G3, EPHA10, EPRS1, ERICH4, EXOC1L, EXTL1, FEV, FEZF2, FFAR4, FNDC9, FOSB, FSTL4, GANAB, GARIN1A, GBP3, GGT6, GJB1, GOLGA6B, GOLGA8K, GSDMC, GZMA, H4C6, HABP2, HCAR1, HCFC1R1,
HOATZ, HOPX, HP, HTR2A, IBSP, IFITM3, IFNE, IGFL4, IHH, IL10, IL12RB1, IL2RB, IL31RA, IRF5, IRX1, ISM2, ITGB3, ITK, IZUMO2, KNG1, KRT15, KRT17, LOC124903372, LOC124906892, LSM3,
LY6G6D, MAGEA12, MAGED4, MAL, MAP7D1, MCCD1, MCUB, MGA, MIER1, MMP10, MMP20, MRPL1, MSLN, MUC7, MYH6, NEUROD2, NFU1, NLRC4, NOTCH1, NTMT2, NUDT8, NUTM2A, NUTM2B, NUTM2F, NYAP2,
OAZ3, OR10AG1, OR10G3, OR1B1, OR1R1, OR2D2, OR2T8, OR56B1, OR6B3, OR6X1, OR9H1, OR9Q1, OSTN, P2RY6, PAMR1, PARP10, PASK, PAX8, PCDH8, PCDHA2, PCDHGB4, PDZD9, PHACTR3, PHRF1, PIK3R5,
PIP4K2A, PKD1L1, PLA1A, PLXND1, PMEL, POU2F3, PPM1B, PRB4, PRODH2, PRSS33, PRSS56, PSG9, PTGIR, PTH2, PTPRH, RAG1, RAX, RAX2, RBM48, RGCC, RHEX, RHOXF2, RNF141, RXFP2, S100A14,
SCGB1A1, SCN3B, SERAC1, SEZ6, SH2D1B, SLAMF6, SLC25A17, SLC39A12, SLC6A4, SNN, SOAT2, SPAM1, SPATA4, SPATS1, SPMAP2L, SPON2, SPX, SREBF1, SRPRA, SULT1E1, TAS2R5, TBC1D26, TBX15, TBX4, TCF21,
TCF4, TEKT1, TEX13B, TFEC, TFF2, THPO, TM7SF3, TMCO2, TMEM127, TMEM245, TMPRSS6, TNFRSF10B, TNFRSF14, TNFRSF9, TNFSF14, TOR2A, TRPM8, TRPV6, TSPAN5, TSPAN8, TTC3, TTPAL, UBA7, UGT1A9, UMODL1,
URI1, UXT, VIPR2, VSX1, VSX2, WNT16, WNT2, WNT3A, ZAP70, ZBBX, ZBTB35, ZC3H11D, ZNF716, ZP2

Silenced gene: ZNF836
